Gene set: Genes Down-Regulated In Vehicle Treated PBMCs From Friedreich Ataxia Patients Vs Controls GSE30933
Species: Homo sapiens
Database: Enrichr library HDSigDB Human 2021
Study: GSE30933
Set type: gene signatures collected for Huntington's disease research
Resource: https://www.hdinhd.org/

Genes (1333):
ABCB10, ABCB7, ABCE1, ABI1, ABLIM1, ABT1, ACADM, ACAT2, ACBD3, ACSM3, ACTN1, ACTR6, ACVR1, ADD3, ADGRG6, ADNP, ADO, ADPRM, ADSS2, ADTRP, AFF3, AFG3L1P, AGA, AGO2, AGTPBP1,
AHCTF1, AHRR, AKAP11, ALDH5A1, ALG5, ALG6, ALKBH5, ALPG, ALPI, ALPP, AMD1, AMY1A, AMY1B, AMY1C, AMY2A, AMY2B, ANAPC13, ANAPC16, ANGEL2, ANGPTL3, ANK3, ANKFY1, ANKRD12, ANKRD13A, ANKRD13C,
ANKRD17, ANLN, ANXA11, AQP11, ARAP2, ARHGAP12, ARHGAP15, ARHGAP32, ARHGEF3, ARID1A, ARID5B, ARIH1, ARL4A, ARL6IP1, ARL6IP5, ARMC1, ARMCX2, ARMCX5, ARPC5, ASB1, ASB7, ASCC3, ASF1A, ASPM, ASTE1,
ASXL2, ATAD1, ATG14, ATG5, ATMIN, ATP23, ATP2C1, ATP5F1B, ATP5MC3, ATP5PD, ATP6V1G1, AUH, AUNIP, AZI2, BACH2, BANK1, BAZ1A, BBX, BCCIP, BCL11A, BCL2, BCL2A1, BCL6, BCLAF1, BET1,
BFAR, BICRAL, BIRC3, BIRC6, BLOC1S5, BMI1, BMPR2, BNIP3, BPNT1, BPNT2, BRD4, BRIX1, BRWD1, BTG1, BUB1B, BZW2, C1QBP, C2CD5, C8orf44-SGK3, CABYR, CAMK2G, CAND1, CAPZA1, CASD1, CAV3,
CBFB, CCAR1, CCDC102A, CCDC59, CCDC69, CCDC71, CCDC91, CCL25, CCN2, CCNA2, CCNB2, CCNC, CCND1, CCND2, CCNE1, CCNG1, CCNI, CCP110, CCR7, CCSER2, CCT3, CCT4, CCT6A, CCT8, CD164,
CD247, CD27, CD28, CD2AP, CD33, CD3E, CD44, CD47, CD55, CD79A, CD82, CDC23, CDC25A, CDC37L1, CDC42SE2, CDC7, CDCA2, CDCA7, CDK1, CDK12, CDK14, CDK6, CDKN2AIP, CDKN3, CDS1,
CDV3, CEACAM1, CEACAM5, CEACAM6, CEACAM7, CEBPZ, CENPA, CENPC, CENPE, CENPF, CEP120, CEP135, CEP20, CEP290, CEP350, CEP55, CEP70, CEP83, CFAP36, CFAP47, CFL2, CGGBP1, CHAF1B, CHAMP1, CHD1,
CHD3, CHD7, CHMP2B, CHSY1, CIP2A, CKAP2L, CLINT1, CLNS1A, CMC2, CMPK1, CMSS1, CNIH1, CNIH4, CNN3, CNOT1, CNOT7, COCH, COL6A3, COMMD10, COMMD2, COMMD3-BMI1, COMMD8, COQ10B, COX6C, COXFA4,
CPNE1, CPNE3, CPOX, CPSF6, CREBBP, CRYZ, CSE1L, CSNK1G3, CSNK2A1, CSNK2A3, CSTF2, CSTF2T, CTNNAL1, CTPS1, CTSO, CUL5, CWC25, CWC27, CXCR4, CXCR5, CYB5B, CYLD, CYP3A43, CYP3A5, CYTIP,
DACT1, DARS1, DAZAP2, DCAF13, DCAF17, DCK, DCP2, DCTN4, DCUN1D1, DCUN1D5, DDIAS, DDX21, DDX3X, DDX46, DDX47, DEK, DENND5B, DENND6A, DENR, DERL1, DHX15, DIS3L, DKC1, DLAT, DLGAP5,
DMAC2L, DNAAF2, DNAAF5, DNAJA2, DNAJA3, DNAJB14, DNAJC28, DNM1L, DOCK10, DOCK11, DOCK8, DOCK9, DPM1, DR1, DSCC1, DTL, DTWD1, DTX1, DUS4L, DUSP12, DUSP4, DUSP8, DYNLT5, DYRK1A, E2F3,
E2F5, EAF2, EAPP, EBF1, EBNA1BP2, ECI2, EDAR, EDEM3, EDRF1, EEF1E1, EFHB, EID2B, EIF1B, EIF2AK3, EIF3A, EIF3E, EIF3J, EIF4A2, EIF4G2, EIF5A2, ELF1, ELOVL5, ELP2, EML4, ENOPH1,
ENPP4, EP400, EPC1, EPM2A, ERCC6L, ERH, ERLEC1, ETFDH, ETFRF1, ETNK1, ETS1, EXO1, EXOSC3, EXOSC6, EXOSC8, F2RL1, F5, FAM107B, FAM117B, FAM13B, FAM162A, FAM171A1, FAM216A, FAM217B, FANCB,
FANCD2, FANCI, FARSB, FBXO11, FBXO2, FBXO21, FBXO33, FBXO5, FBXO7, FBXW7, FCRL2, FCRL3, FCRL5, FDFT1, FH, FHIP2A, FKBP11, FLNB, FOXJ3, FOXN2, FOXO1, FOXP1, FRG1, FRMD3, FUBP1,
FUNDC1, FUT8, FXR2, FYB1, FYTTD1, FZD3, G2E3, G3BP1, GALK2, GALNT1, GALR2, GAPVD1, GAR1, GATAD2B, GBP1, GBP2, GBP3, GDI2, GEMIN2, GFM1, GGNBP2, GIMAP4, GIMAP7, GLMN, GLO1,
GLRX, GMCL1, GMCL2, GMFG, GMNN, GNA13, GNAS, GNE, GNL3, GNPNAT1, GOLM2, GOLPH3, GOLT1B, GON7, GORAB, GORASP2, GPHRA, GPHRB, GPN1, GPN2, GPR155, GPR171, GPR174, GPX7, GRAP2,
GRM2, GRPEL1, GRPEL2, GSPT1, GTF2A2, GTF3C3, GTPBP4, GTPBP8, GYPC, H2AZ1, H4C1, H4C11, H4C12, H4C13, H4C14, H4C15, H4C16, H4C2, H4C3, H4C4, H4C5, H4C6, H4C8, H4C9, HACD2,
HACD4, HAT1, HCFC1, HDAC2, HDDC2, HEBP2, HELQ, HEMK2, HIF1A, HIPK2, HMGN1, HMMR, HNRNPA2B1, HNRNPDL, HNRNPF, HNRNPH3, HNRNPR, HNRNPU, HOXB4, HPDL, HSDL2, HSF2, HSP90AA1, HSP90AA4P, HSPA8,
HSPA9, HSPH1, HTATSF1, HYAL3, IARS1, IBTK, ICA1L, IER3IP1, IFRD1, IFT25, IFT38, IFT74, IGIP, IGSF9B, IKZF5, IL12A, IL17RB, IL2RA, IL2RB, IL38, IL4R, IMMP2L, IMMT, IMPA1, INTS10,
INTS2, INTS6, INTS7, IPCEF1, IRAK2, IRF4, IRS1, ITCH, ITGAE, ITGB1BP1, ITGB3BP, ITK, ITM2A, ITPR1, JAM3, JAZF1, JCHAIN, JMJD1C, KAT6A, KAT6B, KBTBD11, KBTBD8, KCTD20, KHDRBS1, KIAA0232,
KIF14, KIF15, KIF20A, KIF2A, KIF2C, KLF12, KLF2, KLF9, KLHDC2, KLHL2, KLHL27, KLHL34, KPNA3, KPNB1, KRCC1, KYAT3, L3MBTL3, LACTB2, LAMC1, LAMTOR3, LAPTM4B, LARGE1, LARP1B, LARP7, LAYN,
LCLAT1, LCMT2, LCN12, LCOR, LDHA, LDHB, LEF1, LEMD3, LEPROTL1, LIN54, LIN9, LINS1, LMBRD1, LMO7, LMOD3, LNX2, LONRF1, LPIN1, LPXN, LRATD2, LRR1, LRRFIP1, LSM1, LSM14A, LSM5,
LTB, LTBP2, LTV1, LUC7L2, LYSMD1, LYSMD2, LZTFL1, MAD2L1, MAGEE2, MAGT1, MAK16, MAL, MALT1, MAN2A1, MAP3K5, MAP3K7, MAP4, MAP4K5, MAPK1, MAPK6, MARCHF3, MARCHF6, MARCHF7, MAT2B, MATR3,
MBNL1, MCFD2, MCM4, MCM7, MCM8, MCMBP, MCUB, MDM4, MECR, MED12, MED23, MED4, MELK, MEOX1, METAP2, METTL14, METTL18, METTL25, METTL2A, METTL2B, METTL5, METTL9, MEX3C, MFF, MFSD11,
MIB1, MICU2, MINDY1, MINDY3, MIS12, MITD1, MKLN1, MMADHC, MNDA, MOAP1, MOCS2, MOCS3, MORC3, MORC4, MORF4L1, MPC2, MPZL3, MRPL1, MRPL11, MRPL13, MRPL3, MRPL30, MRPL32, MRPL35, MRPL42,
MRPL45, MRPL49, MRPL50, MRPL51, MRPL9, MRPS10, MRPS17, MRPS21, MRPS28, MRPS33, MRPS6, MRS2, MSH6, MSL3, MT1X, MT2A, MTDH, MTHFD2, MTHFD2L, MTMR4, MTPN, MTR, MTREX, MTRFR, MYB,
MYCBP2, MYCN, MYH10, MYL12A, MYL12B, MYO1B, N4BP2L1, NAA15, NAB1, NAE1, NAP1L1, NAP1L3, NARS2, NBEA, NBN, NCAPG, NCBP2, NCBP2L, NCK2, NCOA3, NCOA4, NCOA6, NDC1, NDFIP1, NDFIP2,
NDUFAB1, NDUFAF5, NDUFAF6, NDUFB5, NDUFV2, NEK1, NET1, NETO2, NFATC1, NFE2L2, NFIX, NFKBIA, NFKBIZ, NFX1, NGLY1, NIFK, NIN, NIP7, NIPA1, NIPBL, NIPSNAP2, NKRF, NMD3, NME1-NME2, NME2,
NME2P1, NMI, NOA1, NOCT, NOL11, NOL7, NOP56, NOP58, NPAT, NR3C1, NSRP1, NT5C2, NT5DC1, NT5E, NUCKS1, NUDCD2, NUDT21, NUFIP2, NUP155, NUP160, NUP205, NUP35, NUP88, NUSAP1, NXT1,
OCIAD2, OFD1, OIP5, OPTN, OR2A1, OR2A42, ORC1, ORC3, OSBPL10, OSBPL8, OTUD4, OXR1, PABPC4, PAICS, PAIP2, PAK2, PAN3, PAPOLA, PAQR3, PARN, PARP1, PARPBP, PATJ, PBDC1, PBK,
PCBD2, PCF11, PCGF5, PCGF6, PCM1, PCMT1, PCMTD1, PCNA, PCNP, PDCD10, PDCD4, PDCD7, PDE12, PDE3B, PDHX, PDIK1L, PDP1, PDPR, PDS5B, PDSS2, PER2, PGAM1, PGAM4, PGM2L1, PHF14,
PHF21A, PHF23, PHIP, PIGA, PIGC, PIGY, PIK3R1, PIM1, PITPNB, PITPNC1, PJA2, PKD2, PKIA, PLAC8, PLAG1, PLCL2, PLEKHA1, PLEKHF2, PLK1, PLPP1, PMPCB, PNO1, POC1B, POGLUT1, POGLUT3,
POLE2, POLE3, POLQ, POLR1B, POLR1C, POLR1F, POLR2B, POLR2C, POMP, PPA1, PPAT, PPCS, PPHLN1, PPID, PPIG, PPP1CC, PPP1R16B, PPP2CA, PPP2R2B, PPP2R5E, PPP4R3B, PPP6C, PPWD1, PRDM8, PRG4,
PRICKLE1, PRIM1, PRKCA, PRKCH, PRKCQ, PRKRA, PRMT9, PROSER1, PRPF18, PRPS2, PRRC1, PRSS23, PSAT1, PSG1, PSG3, PSG4, PSG6, PSG7, PSG8, PSG9, PSIP1, PSMA2, PSMA3, PSMA4, PSMA5,
PSMB9, PSMC5, PSMD11, PSMD14, PSMD6, PSME1, PSMG1, PTBP2, PTBP3, PTEN, PTGER4, PTGES3, PTK2, PTMA, PTPRK, PUM3, PURA, PUS7, PYCR1, PYHIN1, R3HDM1, RAB10, RAB21, RAB22A, RAB28,
RAB29, RAB2B, RAB3GAP1, RAB6A, RAB6C, RAB6D, RAC2, RAD54L, RAD54L2, RADX, RALGAPA1, RAN, RANBP6, RAPGEF1, RAPGEF6, RARS1, RASGRP1, RASSF2, RB1CC1, RBBP7, RBM15, RBM18, RBM22, RBM34, RBM45,
RBM48, RBMX, RBX1, RCC1, RCL1, RDH10, RDH11, RECQL, REV1, RFC2, RFC4, RFC5, RFESD, RHOA, RICTOR, RIMS4, RIOK1, RIOK3, RIOX1, RIOX2, RMND5A, RNASEH1, RNF114, RNF141, RNF144A,
RNF149, RNF216, RNGTT, RPA3, RPAP2, RPF1, RPGR, RPIA, RPL14, RPL22, RPL27A, RPL34, RPL37A, RPL37AP8, RPLP1, RPP40, RPS18, RPS6KA3, RPS6KA5, RPS6KB1, RPUSD4, RRM1, RRM2, RRN3, RRN3P2,
RRP15, RSBN1, RSBN1L, RSF1, RSL24D1, RSU1, RTCA, RTRAF, RXYLT1, RYK, S1PR1, SAAL1, SALL2, SAPCD2, SAR1B, SARAF, SBDS, SCAF4, SCO1, SCOC, SCYL2, SCYL3, SDAD1, SDE2, SEC11C,
SEC62, SEL1L3, SELENOF, SELENOH, SEMA4D, SEPHS1, SEPTIN2, SEPTIN7, SERBP1, SERPINE2, SET, SETBP1, SETD6, SETSIP, SF3A1, SF3B1, SFMBT2, SFPQ, SFXN1, SGK3, SGPP1, SIGLEC6, SIRT1, SKAP1, SLAIN1,
SLAMF1, SLC16A10, SLC25A12, SLC25A36, SLC25A46, SLC25A51, SLC25A52, SLC27A2, SLC30A5, SLC30A9, SLC35A3, SLC35B3, SLC35D4, SLC38A1, SLC38A2, SLC39A14, SLC39A8, SLC5A3, SLC5A8, SLC7A1, SLC9B2, SLK, SLMAP, SLTM, SLX4IP,
SMAD4, SMARCA2, SMARCC1, SMARCE1, SMC2, SMC3, SMC4, SMG1, SMNDC1, SMYD3, SNRK, SNRPD1, SNRPN, SNURF, SNX14, SNX16, SNX29, SNX29P2, SNX4, SOCS4, SP3, SP4, SPATA13, SPC25, SPTAN1,
SRBD1, SRP14, SRP72, SRPK1, SRSF1, SRSF2, SRSF3, SS18L2, SSBP1, SSRP1, ST6GAL1, ST8SIA1, STAG1, STAG2, STAMBPL1, STAP1, STAT1, STAT5B, STIL, STIP1, STK17B, STK26, STK38L, STK39, STRAP,
STRBP, STXBP5, SUB1, SUCLA2, SUCLG2, SUGT1, SUMO3, SUPV3L1, SURF6, SUZ12, SYNCRIP, SYNE2, SYNJ2, SYT15, SYT15B, TAF15, TAF1A, TAF4, TAF5L, TAMM41, TAOK1, TAPT1, TARS1, TATDN1, TBC1D23,
TBPL1, TCAF2, TCAF2C, TCEA3, TCEAL1, TCF12, TCF3, TCP1, TDRD1, TENT4A, TENT4B, TENT5C, TEX30, TFAM, TFRC, TGIF2, THAP11, THAP12, THEMIS, THNSL1, THOC1, THOC7, TIFA, TIMM17A, TIMM21,
TIPIN, TIPRL, TLK1, TM2D3, TMED5, TMED7, TMED7-TICAM2, TMEM106C, TMEM135, TMEM14B, TMEM14C, TMEM14DP, TMEM14EP, TMEM154, TMEM200A, TMEM245, TMEM87A, TNFRSF10A, TNFRSF10B, TNFRSF10C, TNFRSF10D, TNPO1, TNPO3, TOMM20, TOMM70,
TOP2A, TOPBP1, TP53, TPR, TPX2, TRA2B, TRAF5, TRAM1, TRAPPC10, TRAPPC2, TRAPPC8, TRIM33, TRIM37, TRIM38, TRIM44, TRIP12, TRIP13, TRIT1, TRMT10A, TRMT10C, TRMT13, TRNT1, TRRAP, TSEN15, TSEN2,
TSHZ2, TSPAN5, TSPYL1, TSPYL5, TSPYL6, TTC19, TTC27, TTC3, TTC33, TTK, TUBGCP4, TWNK, TXK, TXNDC9, TYMS, TYW2, UAP1, UBAP2, UBE2C, UBE2D3, UBE2E1, UBE2G1, UBE2H, UBE2J1, UBE2K,
UBE2N, UBE2NL, UBE2Q2, UBE2T, UBE2V2, UBE3C, UBQLN2, UBR5, UBR7, UBXN8, UCHL5, UCP3, UGGT1, UGP2, UNG, UPF2, UQCRH, UQCRHL, URI1, USO1, USP1, USP13, USP14, USP15, USP38,
USP47, USP48, USP49, USP8, USP9X, UTP15, UTP6, VAMP2, VAMP7, VBP1, VCF1, VCP, VCPIP1, VDAC2, VEZF1, VMA21, VPS35, VPS36, VRK1, WAC, WDFY1, WDR77, WDR82, WDSUB1, WEE1,
WTAP, XBP1, XPO1, YARS1, YEATS4, YPEL5, YRDC, YWHAB, YWHAQ, ZBTB20, ZBTB24, ZBTB33, ZBTB44, ZC3H12B, ZC3H8, ZC3HAV1, ZCCHC12, ZCCHC18, ZCCHC7, ZDHHC20, ZDHHC23, ZFAND1, ZFP37, ZFR, ZHX1,
ZMAT1, ZMYM2, ZMYM4, ZMYND11, ZNF189, ZNF202, ZNF239, ZNF274, ZNF277, ZNF281, ZNF287, ZNF318, ZNF329, ZNF346, ZNF354A, ZNF398, ZNF507, ZNF518B, ZNF521, ZNF569, ZNF641, ZNF644, ZNF780A, ZNF780B, ZNF791,
ZNF800, ZNHIT3, ZNHIT6, ZWINT, ZXDA, ZXDB, ZYG11B, ZZZ3
